Organism: Homo sapiens
Source: Harmonizome dataset LINCS L1000 CMAP CRISPR Knockout Consensus Signatures
Set type: gene perturbation
Association: gene-gene associations by differential expression of gene A following perturbation of gene B
Measurement: gene expression by L1000 assay

Increased expression (249):
HERPUD1, ADO, CD40, RPS4Y1, SGK1, CA2, EEF1A2, GREM1, SLC3A1, ARNT2, KRT7, HOXC6, TMSB15A, HS2ST1, ZBTB18, GOLGA8A, COL10A1, JCHAIN, ARHGAP29, CRIP2, VCAM1, TGFB1, KRT8, FGFR2, MAP7,
NNMT, IRAK3, TBC1D9, PLAT, HNMT, SLC38A1, BLNK, MAGEA3, DAB2, TNNT1, PROM1, PRKACB, RTN2, BGN, GPNMB, TMT1A, GSTM3, PLXNC1, SLC20A1, DGKZ, PDE10A, GRB14, GUSB, ORC1, GAS1,
SERPINA1, SLC6A8, PRKD3, IDH2, CPVL, TOB1, FKBP4, DHCR24, ASRGL1, UCP2, QPCT, OBSL1, CHST15, CYP1B1, TMPRSS4, PLXNB2, HHEX, ESR1, KRT18, SHC1, MAFB, TFAP2C, YTHDF1, TNFRSF17, MYBL1,
PDLIM3, AGRN, LAMA5, GRAMD1C, CXCL9, DNAJC12, FASN, PDGFRA, MARCKS, FARP1, POGLUT2, ZNF512B, PCGF2, PDE4A, MYBL2, BICC1, SCGB1D2, SDC1, SH2B3, PBLD, CRISP3, ST6GAL1, NPY1R, STXBP2, LIMCH1,
KCNS3, PRKCSH, ADCY1, FBP1, RBM38, EVI2A, NUAK1, ALDOB, DEFB1, DDAH1, HCRT, SUB1, INTS1, LRP2, GUCY1A1, COL18A1, PLA2G4A, ASPN, CYFIP2, ACAT2, MDFIC, GRB7, SH3BGRL, SIKE1, PLK1,
POU2AF1, KRT19, CLEC10A, BAD, FXYD2, HMGN3, RAD51AP1, GPR137B, EGR2, CD302, ZNF12, CHST1, CDCP1, NPL, L1CAM, AMIGO2, CAMKK2, PPIF, CXCL12, AKR7A2, SEPHS2, TLN1, RUNX3, TFPI, TACSTD2,
PLAAT1, CEP15, MGLL, BCAT2, TMEM158, LGALS2, VAMP8, SLC24A3, TDO2, PAEP, ADGRF5, CDCA4, PLA2G7, CSTF2T, CLDN10, SPINT1, TMEM255A, LY6E, LY75, DCXR, SCGB2A1, KCNJ16, MYO1D, C1orf115, WASF1,
ANXA4, SFXN3, SLFN12, CDH16, SLC25A1, RTN3, ATP6V0A4, FBXO5, INPP5A, GRINA, CCL2, PDPK1, SHLD2, CADPS2, GNA11, SHMT1, DOCK4, MICAL2, PLAAT3, NRGN, ARG2, SLC16A6, PDGFRL, ISYNA1, PHTF2,
TRPM4, SLC7A8, PDLIM5, AHR, ZCCHC24, EPS8, APOE, SLC46A3, FBXO21, CPE, IL10RA, MMP11, PLCG2, KIF22, UGT2B28, GOLM1, ELAC2, DAXX, SRSF6, RPA3, PLEKHF2, DNAJC15, WTAP, HLA-DPA1, SDC4,
TXNDC9, SCAND1, GPAA1, MAZ, GBA3, WT1, THY1, HLA-DMB, PAFAH1B1, RAP1GAP2, NID1, CRYM, SNX13, DACT1, TSPAN12, IMPA2, SEPTIN10, RAB40B, HIP1R, TMEM165, MARCKSL1, SS18L1, SPARC, NHS

Decreased expression (250):
HSPB1, ALOX5AP, IFI27, GPM6B, SPRED2, GPRC5A, SPRR1B, CSTA, FABP5, SERPINB2, KRT6A, S100P, CHAC1, FGFBP1, LGALS3BP, PI3, EGR1, LCN2, IL1RN, IFI44L, CXCL5, CAV1, EMP1, EIF5, AKR1C2,
CRYAB, ZIC1, CEACAM1, S100A8, S100A9, XIC, CXCL8, SCEL, KRT14, SERPINB5, SELE, ITM2A, IGFBP6, IFI6, SLC16A1, ME2, HSPA1A, KRT5, AKR1B10, FBN2, HERC6, MX1, DKK1, C1S, LMO3,
COG7, JUNB, MALL, ATP2B4, AUTS2, CST7, SPTBN1, RHOBTB3, THBS4, COG5, PITX3, RELB, PCOLCE2, IFITM1, TRIM16, TRIM29, SFN, PLCB1, GPX2, KLK10, CTSG, UCHL1, SPRR2B, OAS1, LRRN3,
ERAP2, CCL20, ARHGEF6, S100A2, NFATC3, OAS2, AK1, SYT1, SPRR3, GJA1, ITGA6, NEBL, JAM3, ASS1, SPINK5, RCAN1, TYRP1, EFNB2, PLBD1, ATP1A2, KRT13, PLP1, SLC12A2, KRT16, LY6D,
KANK1, S100A7, HSP90AA1, USP18, SPRR1A, LTBP1, LYRM4, CD69, ISG20, TMEM100, FGFR1, SRPX2, OPHN1, CD3D, CXCL13, SNAP25, MSRB2, FIS1, GAP43, CLEC5A, NMRK1, TENT5A, SCD5, ROBO1, SLC2A3,
ELAVL1, CSRP3, CEACAM6, ENO2, GNA13, CAPN3, KRT1, HIPK3, SERPINB1, TRAF1, BEX1, IKBKE, NRN1, CNTN1, WDR7, NRCAM, BCL2A1, MEN1, AP1S2, CD9, ISG15, BCL11B, CEMIP, NMB, CFD,
KLF5, IARS1, LTF, CASP2, PEG10, HSPD1, VSNL1, S100A12, PLA2G2A, RRAS, ZFAND5, SERPINA3, SYT11, ANXA1, S100B, PNMA2, FXYD1, COL6A3, PHLDA3, RHOH, PTGES, SLC16A2, IFIT1, WIF1, TUBB2A,
ASNS, CARMIL1, CXCL3, RNASE3, CORO1A, TGFBR2, IFIT3, PRKCQ, NDRG4, PRTN3, HOPX, BMP2, RAB11FIP1, MAOB, ETHE1, AHNAK2, ATP5PD, LAIR1, ABHD17B, SHFL, LIF, NEDD9, MED6, NPR2, MYBPC1,
MEG3, NAMPT, ALDH3B1, PKP1, IFITM2, TPSAB1, IRF1, BAG2, ZNF318, PGC, ADAM10, PLEKHB1, HSPB8, KLF9, HACD3, ATF6, MYOF, FABP7, WAC, CDC42SE1, TMEM47, TTC17, LCK, ACTG2, MPHOSPH8,
RNF125, INPP4B, NR4A3, FHL1, CD93, SOD3, PRKCH, LCP2, AREG, PSAT1, PSMB2, TNFRSF12A, TAC1, TOX, PHF11, CAPRIN1, RND3, CD34, MSX1, MYO1B, SERPINB3, KLK13, RNF141, PENK, LAMP3

Set: AGTR1
angiotensin II receptor, type 1. Angiotensin II is a potent vasopressor hormone and a primary regulator of aldosterone secretion. It is an important effector controlling blood pressure and volume in the cardiovascular system. It acts through at least two types of receptors. This gene encodes the type 1 receptor which is thought to mediate the major cardiovascular effects of angiotensin II. This gene may play a role in the generation of reperfusion arrhythmias following restoration of blood flow to ischemic or infarcted myocardium. It was previously thought that a related gene, denoted as AGTR1B, existed; however, it is now believed that there is only one type 1 receptor gene in humans. Multiple alternatively spliced transcript variants have been reported for this gene. [provided by RefSeq, Jul 2012] (NCBI Entrez Gene Database, 185)
Link: https://ncbi.nlm.nih.gov/gene/185
